# Balsalazide (sodium hydrate)_HOP62

Organism: Homo sapiens
Source: Harmonizome dataset Tahoe Therapeutics Tahoe 100M Perturbation Atlas
Set type: drug perturbation
Association: gene-drug perturbation associations by differential expression of gene following drug perturbation
Measurement: gene expression by RNA-seq

Balsalazide (sodium hydrate) perturbation in HOP62 cell line (Tahoe Therapeutics)

Increased expression (100):
- FN1 (fibronectin 1)
- COL5A1 (collagen type V alpha 1 chain)
- COL6A3 (collagen type VI alpha 3 chain)
- HMGA2 (high mobility group AT-hook 2)
- KCNMA1 (potassium calcium-activated channel subfamily M alpha 1)
- PLOD2 (procollagen-lysine,2-oxoglutarate 5-dioxygenase 2)
- MYO10 (myosin X)
- ERRFI1 (ERBB receptor feedback inhibitor 1)
- PDE10A (phosphodiesterase 10A)
- PITPNC1 (phosphatidylinositol transfer protein cytoplasmic 1)
- UACA (uveal autoantigen with coiled-coil domains and ankyrin repeats)
- BHLHE40 (basic helix-loop-helix family member e40)
- IGFBP3 (insulin like growth factor binding protein 3)
- VEGFA (vascular endothelial growth factor A)
- PLEC (plectin)
- GRAMD1B (GRAM domain containing 1B)
- SEPTIN9 (septin 9)
- AHNAK (AHNAK nucleoprotein)
- CLMP (CXADR like cell adhesion molecule)
- JARID2 (jumonji and AT-rich interaction domain containing 2)
- RAI14 (retinoic acid induced 14)
- NAV1 (neuron navigator 1)
- MYH9 (myosin heavy chain 9)
- AKAP12 (A-kinase anchoring protein 12)
- EEF1A1 (eukaryotic translation elongation factor 1 alpha 1)
- COL6A1 (collagen type VI alpha 1 chain)
- NR3C1 (nuclear receptor subfamily 3 group C member 1)
- SIPA1L3 (signal induced proliferation associated 1 like 3)
- SIPA1L1 (signal induced proliferation associated 1 like 1)
- CRIM1 (cysteine rich transmembrane BMP regulator 1)
- TNS1 (tensin 1)
- STC1 (stanniocalcin 1)
- GBE1 (1,4-alpha-glucan branching enzyme 1)
- PRELID2 (PRELI domain containing 2)
- EPAS1 (endothelial PAS domain protein 1)
- SMAD3 (SMAD family member 3)
- MAP1B (microtubule associated protein 1B)
- GLIS3 (GLIS family zinc finger 3)
- AFF3 (ALF transcription elongation factor 3)
- EGFR (epidermal growth factor receptor)
- EFNA5 (ephrin A5)
- AXL (AXL receptor tyrosine kinase)
- PCBP3 (poly(rC) binding protein 3)
- LOXL2 (lysyl oxidase like 2)
- ITGA2 (integrin subunit alpha 2)
- COL7A1 (collagen type VII alpha 1 chain)
- MPRIP (myosin phosphatase Rho interacting protein)
- ZBTB38 (zinc finger and BTB domain containing 38)
- IGF1R (insulin like growth factor 1 receptor)
- RHBDF2 (rhomboid 5 homolog 2)
- MAP4K4 (mitogen-activated protein kinase kinase kinase kinase 4)
- PPARD (peroxisome proliferator activated receptor delta)
- DCBLD2 (discoidin, CUB and LCCL domain containing 2)
- HSPA8 (heat shock protein family A (Hsp70) member 8)
- EXT1 (exostosin glycosyltransferase 1)
- DOCK5 (dedicator of cytokinesis 5)
- VEGFC (vascular endothelial growth factor C)
- SPOCK1 (SPARC (osteonectin), cwcv and kazal like domains proteoglycan 1)
- ITGA3 (integrin subunit alpha 3)
- DNMBP (dynamin binding protein)
- JAG1 (jagged canonical Notch ligand 1)
- MACF1 (microtubule actin crosslinking factor 1)
- PLEKHG4B (pleckstrin homology and RhoGEF domain containing G4B)
- SPTBN1 (spectrin beta, non-erythrocytic 1)
- DST (dystonin)
- TRIO (trio Rho guanine nucleotide exchange factor)
- SAMD4A (sterile alpha motif domain containing 4A)
- RUNX1 (RUNX family transcription factor 1)
- BACE2 (beta-secretase 2)
- CD55 (CD55 molecule (Cromer blood group))
- YEATS2 (YEATS domain containing 2)
- PMEPA1 (prostate transmembrane protein, androgen induced 1)
- CDH13 (cadherin 13)
- MAMLD1 (mastermind like domain containing 1)
- TANC2 (tetratricopeptide repeat, ankyrin repeat and coiled-coil containing 2)
- ABLIM3 (actin binding LIM protein family member 3)
- LHFPL2 (LHFPL tetraspan subfamily member 2)
- DSPP (dentin sialophosphoprotein)
- DYNC1H1 (dynein cytoplasmic 1 heavy chain 1)
- SDHA (succinate dehydrogenase complex flavoprotein subunit A)
- P4HB (prolyl 4-hydroxylase subunit beta)
- GRB10 (growth factor receptor bound protein 10)
- ANTXR1 (ANTXR cell adhesion molecule 1)
- MLPH (melanophilin)
- EIF4G2 (eukaryotic translation initiation factor 4 gamma 2)
- MAML3 (mastermind like transcriptional coactivator 3)
- SFTPA2 (surfactant protein A2)
- BNIP3L (BCL2 interacting protein 3 like)
- WWTR1 (WW domain containing transcription regulator 1)
- ITPR3 (inositol 1,4,5-trisphosphate receptor type 3)
- MICAL2 (microtubule associated monooxygenase, calponin and LIM domain containing 2)
- TPM3 (tropomyosin 3)
- DUSP12 (dual specificity phosphatase 12)
- GPC5 (glypican 5)
- LOX (lysyl oxidase)
- RPL3 (ribosomal protein L3)
- NCOR2 (nuclear receptor corepressor 2)
- TGM2 (transglutaminase 2)
- ANXA2 (annexin A2)
- ZNF185 (zinc finger protein 185 with LIM domain)

Decreased expression (100):
- GAPDH (glyceraldehyde-3-phosphate dehydrogenase)
- VIM (vimentin)
- TMSB10 (thymosin beta 10)
- EGR1 (early growth response 1)
- PTMA (prothymosin alpha)
- MT2A (metallothionein 2A)
- SERPINE1 (serpin family E member 1)
- ACTG1 (actin gamma 1)
- TPT1 (tumor protein, translationally-controlled 1)
- HSP90AB1 (heat shock protein 90 alpha family class B member 1)
- NUCKS1 (nuclear casein kinase and cyclin dependent kinase substrate 1)
- IGF2 (insulin like growth factor 2)
- CALM1 (calmodulin 1)
- ASPH (aspartate beta-hydroxylase)
- HSP90AA1 (heat shock protein 90 alpha family class A member 1)
- RTN4 (reticulon 4)
- UBC (ubiquitin C)
- ANKRD12 (ankyrin repeat domain 12)
- COL1A1 (collagen type I alpha 1 chain)
- IER3 (immediate early response 3)
- MYL12A (myosin light chain 12A)
- RPS27A (ribosomal protein S27a)
- VCL (vinculin)
- ENO1 (enolase 1)
- SPARC (secreted protein acidic and cysteine rich)
- FTL (ferritin light chain)
- RPL35A (ribosomal protein L35a)
- MYL12B (myosin light chain 12B)
- ITGB1 (integrin subunit beta 1)
- PLAUR (plasminogen activator, urokinase receptor)
- RAB7A (RAB7A, member RAS oncogene family)
- PABPC1 (poly(A) binding protein cytoplasmic 1)
- CALU (calumenin)
- CALM2 (calmodulin 2)
- RPLP1 (ribosomal protein lateral stalk subunit P1)
- JUN (Jun proto-oncogene, AP-1 transcription factor subunit)
- S100A10 (S100 calcium binding protein A10)
- RPL9 (ribosomal protein L9)
- NDRG1 (N-myc downstream regulated 1)
- NAP1L1 (nucleosome assembly protein 1 like 1)
- DUSP6 (dual specificity phosphatase 6)
- ARL6IP1 (ARL6 interacting reticulophagy regulator 1)
- KHDRBS1 (KH RNA binding domain containing, signal transduction associated 1)
- LMNA (lamin A/C)
- GOLGA4 (golgin A4)
- RRBP1 (ribosome binding protein 1)
- RPS24 (ribosomal protein S24)
- RPLP2 (ribosomal protein lateral stalk subunit P2)
- VMP1 (vacuole membrane protein 1)
- HNRNPA2B1 (heterogeneous nuclear ribonucleoprotein A2/B1)
- SMC4 (structural maintenance of chromosomes 4)
- CTNNA1 (catenin alpha 1)
- RPS19 (ribosomal protein S19)
- RAB1A (RAB1A, member RAS oncogene family)
- H3-3B (H3.3 histone B)
- UQCRB (ubiquinol-cytochrome c reductase binding protein)
- RPL11 (ribosomal protein L11)
- WDR45B (WD repeat domain 45B)
- EIF4A1 (eukaryotic translation initiation factor 4A1)
- DDX5 (DEAD-box helicase 5)
- MT1X (metallothionein 1X)
- NALF1 (NALCN channel auxiliary factor 1)
- TOP2A (DNA topoisomerase II alpha)
- WSB1 (WD repeat and SOCS box containing 1)
- SPAG9 (sperm associated antigen 9)
- RPL23 (ribosomal protein L23)
- ARPC2 (actin related protein 2/3 complex subunit 2)
- RAD21 (RAD21 cohesin complex component)
- ZFAND3 (zinc finger AN1-type containing 3)
- FOSB (FosB proto-oncogene, AP-1 transcription factor subunit)
- VDAC1 (voltage dependent anion channel 1)
- RICTOR (RPTOR independent companion of MTOR complex 2)
- RAP1B (RAP1B, member of RAS oncogene family)
- MORF4L2 (mortality factor 4 like 2)
- RPL32 (ribosomal protein L32)
- EMP1 (epithelial membrane protein 1)
- GNAS (GNAS complex locus)
- S100A6 (S100 calcium binding protein A6)
- TOP1 (DNA topoisomerase I)
- RPS13 (ribosomal protein S13)
- PRRC2C (proline rich coiled-coil 2C)
- CCNI (cyclin I)
- RPL34 (ribosomal protein L34)
- VASP (vasodilator stimulated phosphoprotein)
- HNRNPH1 (heterogeneous nuclear ribonucleoprotein H1)
- RPL19 (ribosomal protein L19)
- MCL1 (MCL1 apoptosis regulator, BCL2 family member)
- TM9SF3 (transmembrane 9 superfamily member 3)
- ACTN1 (actinin alpha 1)
- SPRED2 (sprouty related EVH1 domain containing 2)
- RPL37A (ribosomal protein L37a)
- SFPQ (splicing factor proline and glutamine rich)
- RPS21 (ribosomal protein S21)
- HMGA1 (high mobility group AT-hook 1)
- NABP1 (nucleic acid binding protein 1)
- PFN1 (profilin 1)
- TPX2 (TPX2 microtubule nucleation factor)
- SMURF2 (SMAD specific E3 ubiquitin protein ligase 2)
- IGFBP4 (insulin like growth factor binding protein 4)
- S100A9 (S100 calcium binding protein A9)
